Gene set: CPC013 HCC515 6H-s1362-10.0
Species: Homo sapiens
Database: Enrichr library LINCS L1000 Chem Pert
Set type: genes differentially expressed after treatment with a drug or compound
Resource: https://clue.io/

Up-regulated or higher (43):
ABHD2, ABI2, AFM, AGL, AP2S1, ARID1A, ARMH3, ASIC2, ATG9A, ATP6V0E1, B4GALT3, BCAT1, BNIP3, C2orf68, C2orf72, CA9, CALM1, CASP10, CCL18, CCNH, COMT, COPZ2, CREB3L1, CTRB2, DIAPH1,
EBF2, EBP, EIF2D, EPS8, FAM234B, FBLN2, FZD7, GCAT, GNAQ, HNRNPH2, ITPR1, KANSL1L, NOSIP, NPBWR2, NXT1, PGRMC1, PMP22, VIPAS39

Down-regulated or lower (71):
- ACTL7A (actin like 7A)
- AP1S1 (adaptor related protein complex 1 subunit sigma 1)
- ASAP2 (ArfGAP with SH3 domain, ankyrin repeat and PH domain 2)
- ATF1 (activating transcription factor 1)
- B9D2 (B9 domain containing 2)
- BEX4 (brain expressed X-linked 4)
- BMP3 (bone morphogenetic protein 3)
- BNIP3 (BCL2 interacting protein 3)
- BTD (biotinidase)
- CAT (catalase)
- CBFA2T2 (CBFA2/RUNX1 partner transcriptional co-repressor 2)
- CDK7 (cyclin dependent kinase 7)
- CEBPZ (CCAAT enhancer binding protein zeta)
- CEP104 (centrosomal protein 104)
- CNOT4 (CCR4-NOT transcription complex subunit 4)
- COX7C (cytochrome c oxidase subunit 7C)
- CPA2 (carboxypeptidase A2)
- CRTAP (cartilage associated protein)
- CTNNA1 (catenin alpha 1)
- CXCR5 (C-X-C motif chemokine receptor 5)
- DENND5B (DENN domain containing 5B)
- DNAJC4 (DnaJ heat shock protein family (Hsp40) member C4)
- DPF2 (double PHD fingers 2)
- DRAM1 (DNA damage regulated autophagy modulator 1)
- DTNA (dystrobrevin alpha)
- ELOVL6 (ELOVL fatty acid elongase 6)
- FBXO9 (F-box protein 9)
- HAVCR1 (hepatitis A virus cellular receptor 1)
- HNRNPH3 (heterogeneous nuclear ribonucleoprotein H3)
- HUNK (hormonally up-regulated Neu-associated kinase)
- HUS1 (HUS1 checkpoint clamp component)
- ID3 (inhibitor of DNA binding 3)
- IFNA14 (interferon alpha 14)
- IFT81 (intraflagellar transport 81)
- IL22RA1 (interleukin 22 receptor subunit alpha 1)
- KLHL21 (kelch like family member 21)
- LHX1 (LIM homeobox 1)
- MFNG (MFNG O-fucosylpeptide 3-beta-N-acetylglucosaminyltransferase)
- NPR2 (natriuretic peptide receptor 2)
- NPRL3 (NPR3 like, GATOR1 complex subunit)
- NQO2 (N-ribosyldihydronicotinamide:quinone dehydrogenase 2)
- PDE4DIP (phosphodiesterase 4D interacting protein)
- PDIA5 (protein disulfide isomerase family A member 5)
- PIH1D1 (PIH1 domain containing 1)
- PLSCR2 (phospholipid scramblase 2)
- PLXNA1 (plexin A1)
- POLB (DNA polymerase beta)
- PPFIBP2 (PPFIB scaffold protein 2)
- PPIA (peptidylprolyl isomerase A)
- PPP1R14B (protein phosphatase 1 regulatory inhibitor subunit 14B)
- PRDX6 (peroxiredoxin 6)
- PRKCI (protein kinase C iota)
- PTPRJ (protein tyrosine phosphatase receptor type J)
- RIGI (RNA sensor RIG-I)
- RNASEH2A (ribonuclease H2 subunit A)
- RPA1 (replication protein A1)
- RPL18 (ribosomal protein L18)
- RRAGA (Ras related GTP binding A)
- RREB1 (ras responsive element binding protein 1)
- SLC29A1 (solute carrier family 29 member 1 (Augustine blood group))
- SLC3A2 (solute carrier family 3 member 2)
- SMYD3 (SET and MYND domain containing 3)
- SOS2 (SOS Ras/Rho guanine nucleotide exchange factor 2)
- SSTR3 (somatostatin receptor 3)
- TAOK2 (TAO kinase 2)
- TCF12 (transcription factor 12)
- TCFL5 (transcription factor like 5)
- TPSB2 (tryptase beta 2)
- TRPM3 (transient receptor potential cation channel subfamily M member 3)
- YRDC (yrdC N6-threonylcarbamoyltransferase domain containing)
- ZBTB35 (zinc finger and BTB domain containing 35)
